# Lovastatin-1500 mg/kg in Corn Oil-Rat-Liver-3d

Organism: Rattus norvegicus
Source: Enrichr library DrugMatrix
Set type: genes differentially expressed in rat or human cells and tissues after a compound
Resource: https://ntp.niehs.nih.gov/drugmatrix/

Up-regulated or higher (315):
Aacs, Abcb11, Acaa1b, Acaa2, Acadl, Acadvl, Acat1, Acly, Acox1, Acsl3, Acss2, Acta2, Adhfe1, Adtrp, Akr1a1, Aldh3a2, Amfr, Anapc2, Anpep, Apoa1, Apoa5, Arf4, Armcx3, Atf3, Atp5f1a,
Atp5f1c, Atp5mc1, Atp5mf, Atp5po, Atp6v0b, Atp6v1c1, Atp6v1f, Bex3, Bola1, Bsg, Btf3, C17h6orf62-ps1, C4bpb, Canx, Cavin3, Ccl2, Cd74, Cdh1, Cdv3l1, Cfl1, Chordc1, Churc1, Cib1, Cidea, Clta,
Clu, Cmtr1, Cnn3, Cnp, Col4a1, Comtd1, Cp, Cpq, Cpt1a, Cstb, Ctsf, Ctsl, Cxcl10, Cxcl9, Cyb5a, Cyb5b, Cyp17a1, Cyp1a2, Cyp2c22, Cyp2c6, Cyp3a23-3a1, Cyp51, Ddx27, Decr1, Depp1,
Dhdds, Dnaja2, Dsp, Ebp, Ebpl, Eef1b2, Egln1, Ehhadh, Eif2s1, Eif2s2, Eif4a1, Eif4ebp1, Enc1, Epcam, Etfb, Ets2, Fabp1, Fabp7, Fads1, Fads2, Fahd2a, Fasn, Fdft1, Fetub, Gabarap,
Gadd45a, Gars1, Gc, Gk, Glmp, Glyatl2, Gnb1, Gng13, Gpnmb, Grpel1, Gsta3, Guk1, Hacl1, Hadh, Hadhb, Hmg20b, Hmgb1, Hmgcr, Hmgcs1, Hmgn1, Hp, Hprt1, Hsd17b10, Hsd17b7, Hspa8,
Hspb8, Hspe1, Idi1, Ifit3, Ifngr1, Ifrd1, Irf1, Irf7, Itih3, Lactb2, Lamtor4, Lcn2, Ldha, Ldhal1, LOC120102456, Lrpprc, Lrrfip1, Lsr, Lss, Lyz2, Manba, Manf, Me1, Mgmt, Mif,
Mpnd, Mrpl17, Mrpl41, Mrps16, Mrps35, Msmo1, Mtx2, Mvd, Mvk, Myadm, Myh9, Ndufa5, Ndufaf8, Ndufb5, Ndufv2, Nedd8, Nfe2, Ninj1, Nme2, Notch2, Npc2, Nrep, Nsun2, Nupr1, Oas1k,
Oasl, Orm1, Osbpl9, Pacc1, Pawr, Pcbp1, Pdcd2, Pebp1, Pemt, Phlda3, Plac8, Plau, Plin3, Plpp2, Pmpca, Pmvk, Pnpla2, Pnrc1, Pold4, Ppcs, Ppp2ca, Proc, Prph, Psma2, Psma4,
Psma5, Psma6, Psmb10, Psmb3, Psmb4, Psmb7, Psmb9, Psmc1, Psmc2, Psmc4, Psmd6, Psme1, Psme2, Pxmp2, Pyroxd2, Rab11a, Rab5if, Rack1, Ran, Rbbp7, Rbis, Rbm8a, Rbp1, Rdh10, Rdh11,
Rela, Retsat, RGD1563521, RGD1565157, Rnaset2, Rpl10, Rpl10a, Rpl23, Rpl32, Rpl35a, Rpl39, Rpl6, Rps10, Rps11, Rps15, Rps20, Rps5, Rps6, Rps8, Rpsa, Rsad2, RT1-Da, S100a16, Sc5d, Scarb1,
Sdcbp, Sdf4, Secisbp2l, Serpina3n, Shmt2, Slc22a1, Slc25a20, Slc25a33, Slc34a2, Slc3a2, Snrpb, Snw1, Sod1, Sod2, Spp2, Sqle, Stap2, Stard10, Stbd1, Sub1, Sult1a1, Swi5, Tacr1, Tagln2, Taldo1,
Tbca, Tgif1, Timm13, Timm21, Timm8a1, Tmem11, Tmem14c, Tmem150a, Tmem254, Tmem97, Tnfaip1, Tnfrsf12a, Tpm4, Tprg1l, Tpt1, Trir, Tuba1b, Tubb4b, Txn1, Tyrobp, Ube2l6, Ubl3, Ubl4a, Ugdh, UGT1A6,
Uqcrh, Use1, Usp14, Usp18, Usp5, Vdac3, Vkorc1, Vmp1, Vps35l, Vrk3, Wbp2, Wdr1, Xpo1, Ybx3, Ywhah

Down-regulated or lower (285):
Abca8a, Abcb6, Abcc2, Abcc6, Abhd14b, Abi1, Acad8, Acox2, Acsl1, Acsl4, Adipor2, Adora3, Agxt2, Ahcy, Akap4, Akr1c14, Akr1d1, Alb, Alcam, Ammecr1l, Ang, Anp32a, Apcs, Apoa2, Apoc1,
Apoe, Arf5, As3mt, Atp5mc2, Atp5mc3, Avpr1a, Azgp1, Baat, Banf1, Bkgd, Btbd2, C13h1orf115, C1qa, C9, Ca3, Ca5a, Ccdc80, Cd302, Cdc50a, Cdip1, Cdo1, Ces1c, CES5, Cfi, Cideb,
Cisd1, Clp1, Clpx, Cnot8, Comt, Copz1, Cpb2, Cpd, Cpne3, Crat, Crb3, Creg1, Csad, Ctsc, Cxcl12, Cxxc5, Cyp2a2, Cyp2c11, Cyp2e1, Cyp2f4, Cyp3a18, Dapk1, Dcxr, Ddc, Ddx6,
Dgat2, Dhtkd1, Dio1, Dmgdh, Dnajc3, Dpyd, Dpys, Echs1, Eci3, Eef2, Egfr, Ei24, Enpp2, Enpp3, Ethe1, F5, Faap24, Fbp1, Fmo1, Fmo3, Fos, Ftcd, Fth1, G0s2, G6pc1,
Gamt, Gbe1, Gckr, Gda, Gjb1, Gldc, Glod5, Gls2, Gnmt, Gnpnat1, Golga7, Grhpr, Gsta2, Gucy1b2, Hal, Hao2, Helz2, Hmga2, Hnrnpm, Hrg, Hsd17b2, Hsd17b6, HSD3B, Ibsp, Icam2,
Ier2, Igfbp3, Immt, Inhbe, Insig2, Irf2bpl, Jade1, Jpt2, Kat2b, Kcna2, Khk, Klf9, Pnp, Klkb1, Kmo, Kynu, Lamp2, Lman1, LOC120101643, LOC685548, Lrp1, Lrp6, Macrod1, Mag, Magt1,
Maob, Map2k5, Marchf6, Mcee, Med1, Mgat3, Mmp2, Mpc1, Mrpl15, Mrps5, Mrps7, Msl2, Mst1, Mtarc2, Mtch2, Ndufb10, Ndufb11, Nedd4, Nfib, Nipsnap1, Nipsnap3a, Nit2, Nlgn2, Nnt, Nr0b2,
Nr1h4, Nsmaf, Nt5e, Ntmt1, Osgin1, Otc, P4hb, Pabir1, Pah, Papss2, Pbld1, Pck1, Pcsk7, Pdia4, Pecr, Pgam1, Pgap2, Pgap6, Pgk1, Pgrmc1, Phb2, Pigr, Pklr, Plg, Plk2,
Plpp3, Pon1, Popdc2, Ppa1, Ppp1r3c, Ppp4r3a, Prdx1, Prodh2, Psmd2, Psmg1, Pts, Pttg1ip, Rarres2, RGD1565889, Rida, Rmnd5a, Rnase4, Rnls, Rpl29, Rps17, Rps3a, Sat2, Sdf2l1, Sdhb, Sds,
Sec11a, Selenbp1, Selenof, Selenop, Serp1, Serpina3c, Serpina3m, Serpind1, Serping1, Sert1, Sft2d2, Sgta, Shfl, Slc10a1, Slc22a18, Slc25a25, Slc25a30, Slc37a4, Slc38a4, Slc39a8, Slc40a1, Slco2b1, Smad5, Smim14, Smpd1,
Spcs3, Srd5a1, Ssx2ip, Stac3, Steap3, Stt3b, SULT1C1, Sult1e1, Sult2a1, Sumo3, Tcp1, Thnsl2, Tln2, Tmed2, Tmed7, Tmed9, Tmem176a, Tmem205, Tpcn1, Tram1, Tsc22d1, Tst, Ugp2, Ugt2b15, Unc5a,
Unc93b1, Uso1, Usp38, Vtn, Wbp1l, Zbtb7a, Zfhx4, Zfp36l1, Zfp513, Znrf1
